RFX5
Homo sapiens, Harmonizome dataset CM4AI KOLF21J CRISPRi Gene Perturbation Atlas

regulatory factor X, 5 (influences HLA class II expression). A lack of MHC-II expression results in a severe immunodeficiency syndrome called MHC-II deficiency, or the bare lymphocyte syndrome (BLS; MIM 209920). At least 4 complementation groups have been identified in B-cell lines established from patients with BLS. The molecular defects in complementation groups B, C, and D all lead to a deficiency in RFX, a nuclear protein complex that binds to the X box of MHC-II promoters. The lack of RFX binding activity in complementation group C results from mutations in the RFX5 gene encoding the 75-kD subunit of RFX (Steimle et al., 1995). RFX5 is the fifth member of the growing family of DNA-binding proteins sharing a novel and highly characteristic DNA-binding domain called the RFX motif. Multiple alternatively spliced transcript variants have been found but the full-length natures of only two have been determined. [provided by RefSeq, Jul 2008] (NCBI Entrez Gene Database, 5993)

Set type: gene perturbation
Association: gene-gene perturbation associations by differential expression of gene A following perturbation of gene B
Measurement: gene expression by RNA-seq

Increased expression (255):
SLC22A10, TXNDC5, PRELP, TEX13B, CCPG1, CXorf65, CCL5, LMO1, FETUB, PLCH2, DMRTC1B, OR51A7, CELF3, MC4R, WEE2, HNF4A, CFHR2, TMEM212, FAM90A26, HMGCLL1, PTMS, SELPLG, CHRND, HEATR9, RSPO3,
GRIA2, NUGGC, MPL, SULT6B1, CPLX3, HMX3, MPP4, SPAG8, FAM9B, CCDC83, DSPP, HIGD1C, AVP, ACOT12, VSX1, GIMAP2, ARSF, SLC39A2, TRAT1, RGPD3, CRX, TTLL2, OR5V1, HES7, MMP20,
FXYD3, PRR20G, SPATA46, DEPP1, PPP1R2B, GGTA1, STYXL2, FMOD, FOXN4, PAPOLB, SELL, VSIG2, WDR97, H2BC3, CBY2, TSNAX-DT, CIMAP1B, H4C15, SPAAR, SERTM2, GSG1L2, MUCL3, HOATZ, CFAP276, KLF18,
F5, MS4A3, RNF183, ANXA10, ZSWIM2, DSG1, TNFRSF17, KLHL30, OAS1, COX7A1, ATP13A5, CPNE6, TBX22, MSX1, CXCL14, OR2A12, LRRN4CL, PRG4, TMEM119, GPR132, IL1R2, PTCHD3, CLDN22, S100B, CCR4,
NHLRC4, RAET1E, PSD2, TDRD10, OR56A4, GOLGA6A, DRD2, EVPLL, KCNK4, ISL1, IL1A, TEX19, APOH, SLC25A52, TTBK1, DOK7, CATIP, PCDHA11, GBA3, C20orf144, DRD3, EDN3, IRGM, CALHM3, ADAM7,
SULT2A1, WFDC8, TREH, TAF7L, BPIFB2, RNASE11, NOX1, SPATA31E1, CXCR6, CRYBB2, NPBWR1, ALDH3B2, AQP7, KLHL1, UPK1B, PRND, MRGPRX3, SLC34A1, TRIM7, MYLK2, TMPRSS12, TEX38, TTC36, OR13G1, TGM3,
LY6G6D, SLC38A11, PCDHAC2, ARHGAP40, DENND2D, TEX26, ZNF831, DLGAP1, PSMA8, SLITRK1, NTSR2, SHOX, ZNF396, GDPD3, MMP1, SLCO2B1, RUFY4, GSTA1, CYP2C19, SPHKAP, MSLN, CALML6, TOPAZ1, HTR1B, ANK3,
CACNA1I, SLA2, CHRNA9, CRYBG1, PAF1, PUF60, GRK5, RBMX2, PSMC4, NOVA1, FAAP100, HIPK2, ZFAND4, LIF, BBS9, GYPC, SMAD5, NDUFA9, BPHL, NACC2, MRPL33, CAMK1D, RTL5, SNAI2, CPE,
GPN3, SPON2, SCRT2, NCAPG2, JTB, BAIAP2L2, PTPN2, GPC6, MGAT4B, EML6, GPRIN1, ZBTB11, OTUD4, TEX15, PRDM10, GFOD1, FAM20C, ACTRT3, VMA21, GLCCI1, SEMA4D, CMBL, ZMAT4, SNAPC4, ROBO2,
KLHL2, MAP4K4, POLR3G, GNB5, ATM, CSNK1G1, MDGA2, SYN3, TXNDC9, TRMT9B, SNRNP35, ZC3H3, COTL1, CCDC192, HEXIM2, MREG, SRD5A1, WDR17, TBC1D5, KDM5A, ZGPAT, LGMN, POFUT2, MRPS28, CCNT2,
ZBTB34, SETD3, IFI30, MAPKAP1, KBTBD8

Decreased expression (129):
TMEM59, TMBIM6, SPOCK2, SPDYE16, KCNAB1, IL23A, LRRC19, DNAAF3, ANG, PHKG2, CD48, NAGK, RPS2, DCLK3, MEI4, CEND1, RNF10, DALRD3, ISM1, TAF12, ST18, NMBR, SPTBN5, ATOH7, LRRC56,
MSC, MFAP4, SNPH, CPB2, ACTL8, MAP1LC3C, GAPDHS, BRICD5, NANOS2, UTP3, RIN1, DRC8, MEIS2, GPR150, TEKT5, VTI1A, C10orf105, ACP4, SYNGR4, PRR35, SLC17A8, VWA3A, COL6A2, RPS25, POLRMT,
NDUFV3, SELENOH, CEP19, RPL18A, BEST2, LMF2, DBNDD2, API5, ADAM11, CLIC6, RIPOR1, SF3B3, DZIP1L, NCOA6, ARMCX1, ZNF568, CD59, CFAP20DC, SELENOI, TSSK3, TMEM243, GPR27, CRIPT, PNPO, SLC29A1,
ZNF597, OSCAR, HLA-DOA, FZD3, ATP5MF, YEATS2, TARBP1, RHOA, PSMB9, RAB11FIP1, LOXL1, MFSD1, CALM2, GOLGB1, TTC31, WASHC2A, SLC68A1, FBXO41, RTKN, RFX5, NOL8, LIPE, ANTKMT, DOC2A, HYLS1,
HAPLN4, EDEM3, LY75, SLC35A5, JOSD2, CCDC68, UNC13B, CNGA4, LGR6, HACD2, PHF21B, USP28, KCND3, PCDHA6, ISOC2, ALDH1A1, FGF4, FTL, EFCAB5, BLTP3B, PLCD1, SLC46A1, RLN1, RAB4A, TMEM150C,
JADE3, MX1, SAMD12, RUSF1
